TRIB3 knockdown 96h PC3
Homo sapiens, Enrichr library L1000 Kinase and GPCR Perturbations

Set type: genes differentially expressed after knockdown, knockout, mutation or overexpression of the named gene
Resource: https://clue.io/

Up-regulated or higher (300):
SRGAP3 SCN11A PAX7 MCF2 NPY6RP SEC14L3 C14ORF56 RREB1 ZNF444 TRPM3 AFF2 SH2D3A SLC6A11 C22orf31 CACNA1G PCDHA2 PFKFB4 CHRNA4 MC1R GRIK1 KIR2DL1 PPP4R4 PARD6B RPS20 CAB39
RNLS ZNF780B DOK3 TRIM3 PCDHB8 KIAA1614 WNT11 ZNF197 KRT35 ADRA1A MKRN2 RFX3 OR11A1 ZDHHC8BP DAB1 DLX4 ADAM22 ADAMTS20 TUBA8 LHCGR HNF4A UBXN1 SLC25A30 FRAS1 CFAP43
CHRNB4 SMIM2 DHPS B9D1 SLC5A4 PTPN21 ZNF75D LOC100288594 SRC FGF6 SLC25A4 MYL6 KCNMB2 CLBA1 KCNH4 KRTAP9-9 RSPH14 MYB ZFP37 NOS1 PPIAL4A BACE2 PSG1 LOC441204 CHRNA10
MOCS3 PMCHL1 CNTN5 ASXL1 IMPG2 LINC00588 ZNF80 LOC100130331 NDUFAF5 MEAK7 DNAI2 PRDM9 USH2A IGSF9B PCDHB12 AGL TMOD2 HNRNPA2B1 DOCK5 ADARB2 CGGBP1 PITPNM3 SAMD4A ID2B PLAAT2
DNAJC4 SLC1A7 ZNF343 GPLD1 TTC21B GNB5 DNAI7 CYP2U1 GCKR SNAPC3 LOC100093698 INSIG1 CCDC57 PCDH11X HES2 ACBD4 KCNB2 FAM13C SPICE1 CLXN QPCTL TCF20 CACNG2 CYLC1 CADM4
MIP KITLG KLRA1P IFNA1 PDC GNRHR MVK TAS2R14 PAF1 PAX3 CBFA2T2 KRTAP2-4 MAP3K13 FNDC11 MRPL20 HNF1A RBP3 RFX1 CFAP68 TBR1 PKD1L1-AS1 OCLM GCNT4 GCK FETUB
ALOXE3 MMP24 PRAMEF10 SLC6A20 OR1E1 ANKRD34C MATN1 KCNJ9 GALNT8 OR7E19P DMRT1 ZCCHC14 LOC100130741 CFAP46 PURG PCCB NGB GRM5 FAM76A S100G KRTAP4-7 TBX1 POU6F2 RELA NEUROG2
MEGF6 DNAH6 TECTA HABP4 NPY4R PPARA LCOR EPB41L4A-DT LAP3 GNG13 IFNA16 RAB6A ZNF324 LOC100506571 ZNF133 PSORS1C1 ELP6 CHAT GJA9 APEH LMTK2 CYP2A7P1 GALR1 MYO7B EMILIN2
KIF26B MRTFA RNF17 WAPL LOC257152 SFT2D2 ZNF440 NOVA2 H2BC17 FAM66D MAP3K19 CDKL5 GBX2 TADA3 MBL1P OTOR BAIAP2L2 TNP2 RIC3 JMJD7 ANGPT4 MAGEB4 GLRA1 COL4A3 ZNF839
PPARD KRT83 SYNJ2 FGFR2 ZNF696 GOLGA6A MTERF4 HMGCS1 NRF1 RIMS1 SMG7-AS1 NR5A1 BPNT1 SPATA31C2 IQSEC3 PHEX LATS1 HCN4 ARR3 OTUB1 NPY2R NDUFA2 OGG1 F2RL3 ESRRA
HCRTR1 SPATA31F2P CEACAM4 VWA7 KCNA10 CCZ1 CROCCP3 SESN1 THAP3 MTCL2 SLC25A17 KIAA1654 XYLB TLL1 PPP1R13B NCR2 ATG3 CFTR ZNF778 MIR622 ATF7 PACC1 PIN1P1 CBX8 ULBP1
VENTX CEP164 GRM7 ADRA1B TCP10L FBXO4 ENTREP2 NPAT FRMPD4 LOC145678 HS2ST1 KRT37 RAB3D TRPC3 ZC3H7B SPAG11A MTMR3 RAD21L1 ANKRD28 FLJ11292 SPACA1 FLJ21369 FGF20 NPVF ADGB

Down-regulated or lower (300):
ACKR2 ACSBG2 ACTG1 ACTL7B ADAM18 ADAM30 ADCY10 ADGRB3 AGAP2 AGFG1 AGFG2 AMELY ANXA7 AP4S1 ARHGAP1 ASIC3 ATAD5 ATP11A ATP2C1 AVP BAP1 BCKDK BMP8A BMP8B BOK
BRD7P3 BTBD7 CACNA1I CALU CAPN11 CARD9 CASC3 CCDC86 CD300C CD320 CDKL2 CENPO CGRRF1 CHAF1A CHRNE CLCC1 CNGB1 CNGB3 CNOT4 CNOT9 CPAP CREBBP CRYGD CUL2 CXCR3
CZIB DCTD DDO DDX49 DHRS7 DIMT1 DNAJC16 DOC2A DPY19L1P1 DRICH1 DTNB DYRK3 EEF2KMT EHMT1 ELOA ENOPH1 ENTPD2 EPO ERICH1 ETV2 FAM110D FAM120C FAM86C1P FASLG FBXL18
FEZ2 FFAR3 FLT1 FOXC2 FOXH1 FOXN1 GABRQ GALR3 GAPDH GCC1 GDF2 GIPR GIT2 GLI1 GNAT2 GNL3LP1 GNRH2 GORASP2 GP6 GPN1 GPR4 GRAP GRK1 H2AC16 H2BC13
HAP1 HCFC1 HEYL HHLA1 HIF3A HNRNPU HTR4 HUWE1 ICMT IFNW1 ILF3 IMP4 INTS3 IQSEC2 JAK3 KCNA2 KCNC2 KCNG1 KCNH1 KCNQ3 KPNA4 KSR1 KXD1 LHX5 LOC100131532
LRIT1 LYZL6 MAG MAGEC2 MAN1A2 MAP4 MCFD2 MLL4 MRPS16 MTF2 MTMR10 MTNR1B MYCN MYL10 MYOG NAG18 NIN NOTCH3 NPHS1 NRIP2 NRP1 NSD1 NTN3 NUBP2 NUP205
NUP85 NYX OAZ2 OPRL1 OPRM1 OR12D2 OR1F1 OR2J2 OR7C2 ORC3 OTOF OTUD4 P2RX2 PAK6 PAPPA2 PCBD1 PCNA PCYT1B PGAM2 PHF14 PHOX2A PIAS2 PIK3CG PIK3R4 PLA2G2E
PLCB1 PMS2P4 POLR2C PPARG PPP1R2C PPP1R3A PRDM10 PREX2 PRKN PRO2964 PRPS1L1 PRX PSRC1 PTPRB PTPRJ PVT1 QTMAN RAD51 RAD54L RAMP2 RAP1GAP RBM19 RBMXL2 RFC1 RGR
RGS3 RGS6 RNF40 RNPS1 RPGRIP1L RPL11 RPL12 RPL18 RPL19 RPL22 RPL32 RPL34 RPL3L RPL4 RPL5 RPL9 RPLP0 RPLP1 RPLP2 RPS10 RPS15A RPS19 RPS27 RPS29 RPS6
SACM1L SAFB SAP30BP SAYSD1 SCGB1D1 SCLY SCN4A SCUBE3 SDHB SH3BP1 SIGLEC5 SIRPB1 SLC12A3 SLC38A12 SLC66A1 SLC9A7 SMC1A SNAPC5 SNX6 SP3P SPOUT1 SRBD1 SSTR5 ST8SIA2 SVIL
SYMPK SYT5 TACR1 TACR3 TAOK3 TAS2R7 TBPL1 TCP10L3 TFIP11 TIGD6 TIMELESS TLE6 TLR5 TMEM109 TMEM214 TMEM74B TNK1 TNPO3 TOMM70 TPT1 TRAV8-3 TRBV10-2 TRIB3 TRIM17 TRIM46
TRPA1 TRPC2 TSC22D2 TSPY1 TULP1 TULP2 UBA52 UBAP2L UBC UBE3A ULK4 USP2 WIZ YLPM1 ZFP2 ZFR ZMIZ1 ZNF142 ZNF253 ZNF41 ZNF460 ZNF471 ZNF614 ZNF771 ZNF835
